Organism: Mus musculus
Source: Enrichr library RummaGEO DrugPerturbations 2025
Set type: genes differentially expressed after treatment with a drug or compound
Resource: https://rummageo.com/

Up-regulated or higher (19):
Igf2 Fam181b Nckap1 Adgrv1 Col5a3 Tmem156 Smcp Dock7 Pierce1 Tmigd1 Adam12 Efcab3 Apba2 Grid1 Tmprss4 Gsn IFI27L2 Eya1 Serpina12

Down-regulated or lower (9):
- Ceacam19 (CEA cell adhesion molecule 19)
- Fgf10 (fibroblast growth factor 10)
- Hyal4 (hyaluronoglucosaminidase 4)
- Ifih1 (interferon induced with helicase C domain 1)
- Mme (membrane metallo endopeptidase)
- Nrp2 (neuropilin 2)
- Omg (oligodendrocyte myelin glycoprotein)
- Rbm24 (RNA binding motif protein 24)
- Zdhhc19 (zinc finger, DHHC domain containing 19)

Set: GSE129370 0 V 3 ETHANOL MOUSE
Study: GSE129370
